Epigenomic Promoter Regions Gastric GSE46597 1
Homo sapiens, Enrichr library RNAseq Automatic GEO Signatures Human

Study: GSE46597
Set type: genes differentially expressed between conditions of a GEO RNA-seq study

Up-regulated or higher (250):
NEURL1B, TRIM34, DHRS3, CHPF, LIF, ABO, SMAD6, PRRT2, PID1, PLEKHN1, NMI, IFI6, PGBD3, VSIR, MUC1, TP53I13, LPAR5, CCDC9B, TICAM1, NR2F6, BMP1, RNF223, IFI44, TSPAN1, RRAS,
CTD-2192J16.17, SIRPA, COXFA4L3, GSDMB, AGRN, LPCAT4, CALCOCO1, CXCR5, CDHR5, POU5F1, XYLT2, MROH3P, LRRN2, IFITM1, CLTB, FSTL3, DENND5B, HLA-F, TMSB4X, PLD6, DAB2IP, VNN1, CTSS, MYORG, CYBA,
UNC93B1, CLDN9, C1QTNF1, ADGRG7, GRAP, KRT18, UBA7, WWC3, TMEM139, CLDN23, GJB5, PIP5K1C, DOCK5, NIPAL2, IFI16, CTSA, MVP, EBF4, SELENOP, SLC43A2, TIMP1, SPINK5, ARL2-SNX15, ACHE, TAX1BP3,
PNKD, PRSS8, ALS2CL, HLA-A, PTCD1, OAS1, PIK3IP1, LSR, DAPK1, IFI27, FXYD3, TACSTD2, SLC38A10, GLYCTK, ZFTA, MMP14, CLPTM1, KRT17, SPINK1, PI3, COL7A1, CARD16, JDP2, BICDL1, CTXN1,
MGAT3, LGR6, CXXC5, PSMB9, ST6GALNAC2, SLC25A29, MT-CO1, KRT4, ANKRD34A, ABTB1, LRRK1, SAP25, DNAI4, RNF207, PPARD, RPS27L, TEAD3, MXRA5, KCNAB2, RFLNA, PRSS35, S100A10, RTP4, PSMB10, HGSNAT,
CASP1, HPDL, SERINC2, LDLRAP1, KRT16, LGALS3BP, RNASE1, TP53I3, CDR2L, WFS1, XAF1, KDELR3, SDCBP2, B3GNT7, PDXK, S100A11, CD47, STK38, PRSS22, CISH, PLEKHS1, EPS8L1, YPEL3, TMEM37, BTC,
KLK10, PPP1R14D, AOC1, CDA, ARRDC1, TTC22, SLC7A9, CCND1, CCL15-CCL14, HPGD, SORBS3, TAPBP, DYNLT1, ZDHHC12, COL17A1, LY6G6C, ABCD1, SHFL, DGCR2, MOGAT2, RNF24, MT-ND1, PERM1, MATN2, ZNF296,
LGALS9, TNFSF10, EVA1B, PLSCR1, SLC2A12, GSAP, PLEKHA4, IRF9, ARHGAP45, PPIC, CLIC5, PDGFA, ACKR4, ITM2B, RRBP1, SH3BGRL3, RHOD, MTND2P28, ACE2, MAL2, GSDMD, TUBB4B, TFEC, GABRP, CREB3L1,
IFIT5, HTRA1, SLC1A1, PARP10, ARID3A, MTCL2, STARD5, CCL28, PLAC8, SLPI, SIPA1L3, PGCKA1, PRR5L, HHLA1, TLR3, F8A3, F8A1, CACNA1C, C1GALT1, PON2, RNASET2, COL16A1, SMPDL3A, GCNT2, RP11-309L24.4,
FXYD5, SDSL, UBXN11, AC064836.3, CFB, TUBA4A, MSLN, GTF2IP4, MTCO1P12, SH2D4A, HLA-B, BSCL2, DDR1, CTSO, EPOP, EXOC3L4, OGFR, COL9A2, RNPEPL1, ATP6V0E1, GUCA2A, SLC51B, PNPLA2, C19orf33, MGLL

Down-regulated or lower (250):
AC005077.14, AC012512.1, AC129492.1, AC130360.8, ACSM3, ACTG2, ADGRV1, ADIPOR2, AHR, ANKRD22, ANKRD30BL, ANKRD36C, ANKRD37, ANKS4B, ARL14, ARRDC4, ATF3, ATP2B1, BAG3, BCL10, BEX5, BRD2, BRINP2, C17orf67, C1orf52,
C6orf141, CACHD1, CALB2, CAPN13, CCDC88A, CDC37L1, CDKN2AIP, CELA3A, CEMIP, CICP16, CIMAP1C, CLCN3, CMBL, CMTR2, CNDP1, CRACD, CREB3L2, CREB5, CRY1, CTD-2331H12.8, CWC25, CYP1A1, CYP1B1, CYP51A1, DAAM1,
DCAF4L2, DDI2, DDIT3, DDIT4, DEDD2, DIXDC1, DNAAF3, DNAJA1, DNAJA4, DNAJB1, DNAJB4, DNAJB5, DNAJC3, DOCK11, DZIP1L, EEPD1, EGR1, EGR2, EGR3, EIF4A2, ELL2, ENTPD7, EPHB3, ERRFI1, FAM13A,
FAM43A, FBN2, FBXO33, FGFBP1, FHL1, FHL2, FMC1-LUC7L2, FOSL1, GALNT8, GAS2L3, GEM, GMNN, GNA13, GNA14, GP2, GPATCH2L, GPIHBP1, GPRIN1, H1-0, H1-4, H3-3B, HAS3, HERPUD1, HIPK1, HMGCS1,
HRH1, HSD17B7, HSPA1A, HSPA1B, HSPA1L, HSPA4L, HSPA5, HSPA6, HSPH1, IFRD1, IL22RA1, IL6R, ING1, INO80, INSIG1, INTS6, JMJD6, KBTBD8, KDM3A, KIAA1549L, KLF4, KLHL15, LDLR, LPIN1, LRP6,
LYSMD3, MAP3K14, MATCAP2, MB21D2, MED13, METTL21A, MYNN, MYRIP, NAA30, NCOA7, NDEL1, NEDD4L, NOSTRIN, NPC1L1, NR4A3, NT5DC3, NTAQ1, PDZD8, PER1, PER2, PGAP1, PHLDA1, PIGA, PIM1, PLIN2,
PPARGC1A, PPP1R15B, PRDM8, PTGER4, QTRT2, RAD17P1, RANBP6, RASA3, RASEF, REL, RFFL, RFX2, RGS2, RHOV, RIMOC1, RIPK4, RLF, RNF19B, RP11-162P23.2, RP11-203M5.6, RP11-437B10.1, RP11-463D19.2, RP11-507K12.1, RP11-572P18.1, RP11-777B9.5,
RRP12, SELPLG, SERPIND1, SERTAD1, SIPA1L2, SIRT1, SLC25A25, SLC7A11, SLC9A2, SMG1P1, SMG1P3, SMG1P4, SMURF2, SNRK, SNRNP48, SOX2, SP4, SPATA12, SPATA2, SPATA31A1, SPATA31A7, SPRED1, SREBF2, STARD4, TDH,
TENT4B, TERT, TGM3, THBS2, TIPARP, TMEM135, TMEM200A, TNFRSF10D, TRA2B, TRBV30, TRIB1, TRIM40, TRPS1, TSC22D1, TSC22D2, TSPYL2, TTC41P, TXNIP, UBE2Q2P16, UGDH, UHRF2, UNC13B, USP17L1, USP17L4, USPL1,
VGF, VSTM2A, WEE1, ZBED6, ZBTB11, ZBTB21, ZBTB35, ZBTB5, ZFAND2A, ZMYM5, ZNF143, ZNF184, ZNF267, ZNF436, ZNF473, ZNF507, ZNF526, ZNF543, ZNF562, ZNF654, ZNF80, ZNF805, ZRANB1, ZSWIM3, ZSWIM6
